Carmofur-201 mg/kg in CMC-Rat-Bone marrow-1d
Rattus norvegicus, Enrichr library DrugMatrix

Set type: genes differentially expressed in rat or human cells and tissues after a compound
Resource: https://ntp.niehs.nih.gov/drugmatrix/

Up-regulated or higher (284):
Rraga, Txnip, Tmed2, LOC366772, Fgl2, Clk3, Cs, Cdk19, Cstb, Rps6, Marchf6, Snx5, Rps19, Cpne3, Pan3, Sparc, Calm2, Ccdc47, Atp6v1a, Hspa5, F5, Stt3b, Cnpy3, Cotl1, Fermt3,
Prps1, Dstn, Ssr2, Srsf11, Flna, Ctss, Serp1, Tmpo, Lcp2, Oxsr1, Slain2, Cd44, LOC100910973, Ankrd10, Gars1, Cbln2, Srgn, Kat2b, Ppif, Cbfb, Pth2r, Ube2b, Rbpms2, Ubr7, Prkd3,
Arl6ip5, Psma6, Rrm1, Ly86, Prg2, Lig1, Xpo7, Tmem256, Ucp2, C2, Nek9, Rnpep, Macroh2a1, Npm1, Ptpn11, Acaa2, Tubb4b, Ptprj, Stradb, Ctla2a, Lgals3, Eif2s2, Pgk1, Fmnl3, Lyz2,
Ctbp1, Tpm4, Rpl6, Cenpt, Nudt21, Ifngr1, Tagln2, Cggbp1, Hmgb2, Mki67, Ppp4r1, Notch2, Arap1, Tyrobp, Tmed7, Prc1, Tnc, Ccl6, Hmgb1, H2ax, Zfx, Mgst1, Ptdss1, Ints14, Map2k1,
Myadm, Rheb, Ncln, Mmp9, Arhgef3, Unc93b1, Rhog, Akt1, Uhrf2, Tln1, Hmgn3, Lrrfip1, Clns1a, Sdcbp, Coxfa4l3, Hopx, Copa, Fcna, Rpl10a, Pgam1, Hp1bp3, Dhrs11, Wbp2, Baz1a, Ap1s2,
Acp5, Ppp1r9b, Ppp1cc, Cdc42, Nsmaf, Diaph1, Ggh, Rnf10, RT1-Da, Rack1, Uba2, Cxcl12, Tuba1b, Ca2, Hspa8, Vim, Hnrnpa1, Anxa1, Fth1, Ldha, Lrpap1, Ccz1, Fgf9, Pias1, Wipf1,
Lcn2, Kntc1, Lgals3bp, Bcas2, Btbd1, Spp1, Akap12, Kifc1, Taldo1, Kdelr2, Igfbp5, Gbe1, Tmed9, Rpl23, Tram1, Vdac3, Tfrc, Degs1, Ostf1, Fbxw11, Tbce, Eif2s1, Anp32e, Ppp1r18, H1f0,
Hmbs, Stag1, Cdk1, Ckap5, Jtb, Kmt5c, LOC120101643, Arhgap45, Ankrd13c, Npy, Sltm, Sdf4, Cd74, Psme1, Tmem14c, Alox5ap, Sub1, Nfe2, Ran, Mknk1, Cfl1, Il16, Rpl12, Fam76a, Lrg1,
Atp2b1, Zfp36l2, Pttg1ip, Canx, Etnk1, Hp, Rpl10, Gusb, Cd63, Cdkn2c, Actl6a, Myh9, Atp5mc3, Gda, Cox5a, Cblb, Gadd45a, Cdc50a, Fcnb, Txn1, Ywhah, Ccng1, Usp5, Atp6ap2, Ttyh3,
Pcbp1, Rasa3, Pnrc2, Emc10, Lcp1, Cavin2, Cert1, Rmnd5a, Tubb5, Spcs3, Ncapd2, Afg3l2, Tmem254, Fhl1, Btf3, Rac1, Sh3bgrl3, Polr2g, Thada, Cd37, Ccna2, Sec11c, Dusp7, Kgd4, Kel,
Atp5mc2, Mrfap1, Akr1a1, Stk10, Tprg1l, Arhgap11a, Cnot8, RGD1564906, Rpia, Pnpla2, Nedd4, Arl8b, Ddx6, Uqcrh, Sf3b3, C17h6orf62-ps1, Mcm4, Zc3h15-ps3, Nkg7, Tspan3, Sptbn1, Arf5, Wdr1, LOC685548, Rmi1,
Ldhal1, Psma4, S100a4, Pnp, Skap2, Sec11a, Shisa5, Selenof, Prpsap2

Down-regulated or lower (316):
Abt1, Abtb1, Acly, Acta1, Adora3, Adprs, Aif1, Akap17a, Alad, Alas2, Alox15, Amfr, Anapc11, Anapc15, Arhgef18, Arid2, Arl4a, Arl5c, Arrb2, Asb6, Asic3, Atg101, Atg12, Atosb, Atp1b3,
Atp5mc1, Atp5mf, Atp5po, Atp6v0b, B3GNT1, Baat, Bach1, Banf1, Bap1, Blk, Bloc1s2, Bnip3l, Bpgm, Btg2, Bud31, C1qa, Calm3, Capn15, Carhsp1, Casp2, Casq1, Ccdc22, Cd53, Cdh1, Cdip1,
Cdk11bl1, Cdr2, Chst10, Churc1, Ciapin1, Cib1, Cirsr, Cisd1, Ckm, Cmss1, Cnn2, Cnp, Cops4, Copz1, Coq7, Cox17, Creg1, Cxxc5, Dapk1, Ddx27, Dennd4b, Dennd6a, Dhrs1, Dkc1, Dnajc8,
Dnase1l3, Dpp4, Dusp2, Dync1i2, Dync1li2, Ebf1, Eef1b2, Eef1e1, Eif3g, Eif3h, Eif5b-ps1, Emb, Emc6, Erp29, Etfb, Faap24, Fam120a, Fam174a, Fancd2, Fbl, Fbxo7, Fbxo9, Fech, Foxa3, Fxr2,
Gata1, Gclm, Ghdc, Gldc, Glod5, Glul, Gmfg, Gnb1, Gpcpd1, Gpsm3, Gss, Gstp1, Guk1, H2az2, Hal, Haus4, Hbs1l, Hdac1, Hddc2, Hmga2, Hnrnpm, Hrg, Ibsp, Ifrd2, Ilk,
Inhbe, Ip6k1, Isca1, Itm2c, Itpa, Kcna2, Kcnn4, Khk, Klc1, Kmt2b, Lgals1, Lig4, Limd2, LOC120102456, LOC312678, Lsm14a, Lsm5, Lsm8, Luc7l2, Lyar, Lyl1, Lypla2, Mag, Map2k5, Mcpt1,
Med1, Mgat3, Mif, Mkrn1, Mmp14, Mmp2, Mob2, Mpp1, Mrpl16, Mrpl28, Mrps35, Mrps5, Msl2, Msl3, Msrb1, Mta2, Mthfd2, Mvd, Mybpc2, Myl11, Ncaph2, Ndufa3, Ndufa5, Ndufaf8, Ndufb11,
Ndufb7, Ndufb8, Ngdn, Nlgn2, Nme1, Nptxr, Nsun2, Nudt16l1, Nudt3, Numa1, Nup107, Orm1, Osgep, Pabir1, Pacc1, Park7, Pcsk7, Pcyt1a, Pecr, Pgap6, Pgls, Pglyrp1, Pik3cd, Pitpna, Plbd1,
Plcl2, Pld2, Pmpca, Pole4, Polr2c, Polr2i, Pop7, Popdc2, Ppie, Pqbp1, Prf1, Prph, Prr13, Psmb3, Psmb4, Psmc2, Psmc4, Psmd13, Psmd2, Psme4, Ptp4a3, Ptpa, Ptpn18, Ptpn6, Pts,
Puf60, Pum3, Pus1, Pycr2, Rab24, Racgap1, Rai14, Raly, Rapsn, Rbbp7, Rbm8a, Rec114, Rexo2, Rfc1, RGD1561181, Rgr, Rnps1, Rpl21, Rpl29, Rpl32, Rpl39, Rps10, Rps11, Rps15, Rps17,
Rps20, Rps3a, Rps8, Rsad2, RT1-DMb, S100a9, Saal1, Sae1, Samm50, Sap18, Sars1, Sbk1, Sdhb, Sert1, Sf3b2, Sfpq, Slc6a18, Slc7a7, Slpi, Smad5, Smarcc1, Snrnp27, Snrpb, Spc24, Srsf3,
St3gal5, Stmn1, Sumo3, Swi5, Syvn1, Tacr1, Tardbp, Tcf19, Tcp1, Tcp11l2, Thtpa, Timm13, Tmcc2, Tmem134, Tmem50a, Tnni2, Tnpo3, Tor1aip1, Trak2, Ube2f, Ube2r2, Ubl3, Ubl4a, Ubqln4, Uqcc2,
Urm1, Urod, Usp3, Vdac2, Vps4a, Vps51, Vps72, Wdr83os, Wtap, Ypel3, Ythdf1, Ywhag, Zfand6, Zfp219, Zfp868, Zmat2
